# Down-regulated Genes In The Heart Of Dox Treated FRDAkd Vs WT Mice At 16 Wk GSE98790

Organism: Homo sapiens
Source: Enrichr library HDSigDB Human 2021
Set type: gene signatures collected for Huntington's disease research
Resource: https://www.hdinhd.org/

Genes (390):
TANGO2, TTC17, LDHD, PLIN3, NUB1, MAVS, AKAP1, TECR, MCEE, THA1P, FBXL22, SYNGR1, GZMM, SRL, LYNX1-SLURP2, DRC8, SPRYD7, ADH1B, HSD17B11, CYTL1, CDKN1C, CCL27, MED16, CKM, KCNV2,
RGCC, MAPK14, CSDE1, ETHE1, ANAPC16, ART5, PIK3R1, ACADS, CD59, FLT1, GATA2, IQCJ-SCHIP1, NRN1, IL15, MIF4GD, SPSB1, DELE1, MMAB, ECHDC2, IFT81, CDNF, MKNK2, EIF4A2, KLHDC1, PFKL,
DGCR6L, SUDS3, MOV10L1, NQO1, SLC25A12, ARHGAP24, ACVR2B, CENPA, AKAP7, LYNX1, RETSAT, IDH3A, TTLL1, GUCD1, TMOD4, OPLAH, PRPF19, ABHD5, APIP, NIPSNAP2, CYCS, LRRC10, RDM1, SESN1, CACFD1,
BCKDHA, PSKH1, SIRT2, NUTF2, KLHL24, FAHD2B, FMC1, PPA2, FAHD2A, CA4, TMEM82, MNMIP1, RTN2, POLR2J2, KMT5A, PACSIN3, BBLN, UQCC1, TMEM204, PIK3IP1, DPY30, FAH, EPAS1, PEX6, STRADB,
DHDH, SOX7, ABCC8, TNNI3K, PITHD1, PITPNC1, GSTK1, DCT, TXLNB, DGAT2, HDAC11, SORBS1, MREG, GRSF1, TIMM21, DCAF4, CCDC117, FNDC5, SMIM8, CRYBA4, SNN, REEP6, FAM234A, GHR, TMC7,
CHPT1, CBFA2T3, TIMP4, PXMP2, GNA12, NOS3, PSMA3, PINK1, GNB3, HAUS8, GNPAT, ENTPD4, FMC1-LUC7L2, SLC46A3, PGM5, KLHL21, MAGIX, CD300LG, LTO1, NDUFS2, OSBPL6, CYFIP2, TMED4, GPT, TAC1,
CNST, GAA, ADPRHL1, LMTK2, DBT, ARHGAP20, RCAN2, AKAP6, STX4, SLC25A11, RDH14, CAMK2N1, DCAF4L2, SLC25A47, COG6, PDK2, ABCB8, ISCA1, POLR2J3, RAN, AKR7A2, ESRRB, SULT1A1, CORO6, TMEM42,
FLVCR2, OPA1, ASB2, DUSP1, POLR2M, MSRB2, URAHP, HTRA1, SH3KBP1, EGLN1, ROM1, FAM76A, LRPPRC, DNAJB2, ANO10, ADAMTSL4, MLXIPL, FSD2, MYH11, KLHL38, MCC, TMEM143, GRB14, TARS3, ENTPD5,
MYRIP, DCAKD, TNNT1, LRRC57, ATG10, GMPR, VLDLR, ACSS1, C1QTNF4, MYH7, ART4, MTOR, REPIN1, PDP2, TMEM141, RCSD1, DUSP28, ANK1, JAM2, GAB1, MTFP1, SSPN, LIMS2, HERPUD1, TCF15,
ADH1A, TCEA3, PLIN4, MYBPC3, ASB13, SLC25A26, IGSF1, FITM1, PCCB, MYOT, KLK8, LRRC14B, MYZAP, SULT1A2, DENND3, PPM1K, RSL24D1, PCNT, IPMK, TEF, SCUBE2, RAPGEF4, AMIGO2, FPGT-TNNI3K, CEP112,
ATPAF2, KIZ, HSPA12B, MUS81, GCHFR, RPS6KA2, RAB5A, ARHGEF19, CPEB3, ABCC9, ACSS2, RMND1, AKR7A3, SLC12A7, KCNK3, ATE1, MAPRE2, POMGNT2, DGCR6, KCNIP2, GATB, PTP4A3, MCF2L, CTNNAL1, PGAP2,
HMGCS2, PFKM, DCAF4L1, DTNA, PAQR9, PPP1R13B, HRC, MARCHF6, WBP11, ZFYVE21, FXN, COBLL1, FMO1, PCYT2, CDH13, GTPBP2, FKBP4, RAMP1, OXLD1, ALDH4A1, RBM38, AKR7L, AQP1, MPV17, CDS1,
ACY3, IVD, SLC22A5, OGDH, BAG6, ADSS1, CMTM8, KLF9, RHOBTB2, PAIP2B, SCN4B, UBE3B, APBB1, SLC25A38, RAP1GAP2, CALCOCO1, PANK1, PPM1L, CISD1, LRRC39, RHOT2, KANK3, NUDT8, FBXO21, IVNS1ABP,
UBE2B, MRPS25, CYP27A1, SULT1A4, RBPMS, RAB3A, AS3MT, MAT2B, TBC1D10C, SNRK, ULK2, LGALS4, TMPRSS13, SMTN, MFN2, PCCA, NME3, ACSL6, SPG7, OGDHL, AP5S1, P2RY1, ADCY6, RIC8B, MKKS,
REEP5, MGLL, SARAF, ASB10, PABPC4, DDO, HJV, DEPP1, MYLK3, NAA35, NACC2, FOXRED1, POLR2J, SCHIP1, SULT1A3, CCSER2, ETFDH, DOC2GP, SLC22A1, PYGM, TSC22D3, ADH1C, RILPL1, OPTN, FLCN,
GCOM1, NHLRC1, HSPD1, SELENBP1, RPL3L, LRRC20, FBXO44, MFF, LSMEM1, PERM1, WBP1L, MRPL55, EPS15L1, PRRC2B, HCN2

Study: GSE98790
